GFP (DataSet_03_112)
Homo sapiens, KnockTF

Method: differential expression after knockdown or knockout of a transcription factor or cofactor; direction is not given

Most changed genes, in the source's order (500):
CXCL10, BCKDK, IFI44L, HGS, LCN2, CLDN1, TNFSF10, EIF3I, OLR1, EIF4A2, LRRFIP1, LTBR, S100A9, S100A8, DUSP19, IFI6, CA2, CEBPD, CDT1, CHCHD10, SCD, NCLN, SF3A3, KYNU, DNLZ,
SLC25A22, LLPH, TIGD5, GABARAPL1, WBP2, KHSRP, DDIT4, LOC100128288, LY6E, NFIX, TOMM40, E4F1, EHD1, SH3BP1, WARS1, AP1M1, DDX60, NPC1, SNF8, CCL20, LYN, IGFBP4, HTRA1, SHROOM4, S100A2,
CENPB, JUNB, MRPS26, PIR, ASCC2, GBP2, IGFBP3, FAM53C, MYL12A, PES1, TGOLN2, SFN, MRTO4, NUDC, SAFB, BOP1, PIGQ, SPRYD3, IL20RB, ALCAM, HEG1, NAT10, BRI3, STAT1, HIRIP3,
KRT16, TOMM34, DHCR7, IRF1, CDC20, IDH1, CPSF1, ID3, IFIT2, SRF, IFIH1, CDC42BPB, CUEDC1, PPP1R13B, QRFPR, ANAPC5, LMOD3, FOXC1, GLRX, SLC19A2, BMS1P1, TIMCC, MAGT1, IL36G, FLVCR2,
BTG2, ALG3, MMP13, COPB1, SHISA5, GRINA, IGF2BP2, PHLDB1, UROS, ZC3H12A, OAF, HERC6, AKR1C3, YPEL5, MED19, MLF2, PTOV1, NIP7, CHPF, BAIAP2L2, TXLNA, ZNF593, LY96, JMJD8, TUBA4A,
TP53I13, TRIM22, REXO4, NOTCH1, TPCN2, ARHGEF18, PUF60, POM121C, WDR18, ZNF511, BCL3, MAPKAPK3, ZMYND19, GTF2B, MRPL37, IFI44, TTYH3, PTMS, AGO2, HSD17B10, AIMP2, TMEM219, MTSS1, IMMT, IFI35,
SNAPC4, LRP11, POLA2, ATF5, RDX, VDAC1, NFE2L2, TM7SF3, NOP16, TMEM154, PDXK, CCNK, SPINT2, PPP1R11, ITGAV, CDKN3, NSMF, GBP5, CDCA5, RP9, CSPG4, RNF19B, SERPINB1, PKM, PJA2,
IMP4, ISG15, DEDD2, IFIT3, NENF, ZNF385A, POLE3, MRPS18A, CST3, NFE2L1, GEMIN4, SERINC2, NXT1, SLC22A23, ARID5B, DCTPP1, EPSTI1, R3HCC1, CD70, KLF4, SEMA3E, EXOSC2, SLC25A19, TINAGL1, FDFT1,
KAT6A, TMEM132A, CXXC1, RBM14, NRDC, CITED4, TIMM10, PLSCR3, CTHRC1, SPOCD1, NCOA7, NDRG1, RAB6A, DHRS7B, HSD17B7, FADS1, UCA1, TNFRSF1A, RPS9, S100A3, BANF1, SLC66A2, CIC, PARP9, LAS1L,
RANGAP1, C1S, ARPC1A, KRT19, TRMT1, RRP8, LAMP3, TPM4, SLC2A8, WASHC3, LMNB2, RPP21, PSMD8, KIFC2, TUBB3, CCDC93, FKBP5, HPS6, ARAF, TAX1BP3, DGCR11, HCFC1, IFITM1, OAS3, SLC20A2,
QSOX2, LGALS3BP, UTP4, CEP85, SDHAF2, CORO6, NELFE, TANC1, ZNF14, SQLE, GATAD2A, PNLIPRP3, JUP, TIMM22, TJAP1, IFI16, PHB1, FBL, FLII, KRT10, DDX27, TYK2, MAP2K2, OAS1, PRMT3,
MMP3, TNFRSF21, CCNB2, SEC61A1, FGFBP1, AMD1, ASF1B, RFWD3, MAGED4B, PTGFRN, RTP4, SPNS1, CCNF, ACTR1A, PA2G4, CCL5, KPNA6, CLEC16A, APOE, GBP1, LRP10, INO80E, MTX1, FTH1, IFIT1,
PDXP, RXRB, PSMC3, NEO1, DESI1, JUND, HERC5, ZNF394, TRABD, PIK3R2, VAV3, APCDD1L, YEATS2, GPX4, POLR3K, RNF220, ZBTB7A, SCOC, IGF2BP3, KLHL22, MRM3, THBS1, MSMO1, ECHS1, IRX4,
NUP37, TNFAIP3, SCAP, FTL, STAT2, YIF1A, IFITM3, GBP4, COL5A2, EHBP1L1, ASS1, HSBP1, CRYAB, LRRC8A, CTSD, CCND3, CALM3, GSTK1, CNOT12, VANGL2, TSSC4, EID2B, HEATR1, BASP1, F2RL1,
PRRX2, SYNCRIP, NEDD8, PPP1R15A, ZMIZ1, SRPRB, LSM7, NPW, NT5C, ZNF296, SNRPB, P2RY11, PIGU, MLLT11, FN3KRP, PEBP1, SLC9A1, CLCA2, MUL1, SLC11A2, GNPTG, MYO1B, EMD, TTC27, SUSD6,
FADD, HLA-B, CDC37, CYP1B1, PPM1F, STMN3, PACS1, ZNF549, PRKCH, FBXO32, RNPEP, TMED1, ALDH7A1, UBALD1, LIPA, NT5C3A, SC5D, NACC1, PYGL, DNAJC9, PSMA3, COL6A1, FKBP4, MAN1B1, RNASET2,
MIR1185-1, KLF9, TAF6L, LIMA1, BTG1, MBD4, BNIP3, NUPR1, PIAS4, KPNA3, SAMD9, MARS1, SUV39H1, MEPCE, RAD23A, SDF2L1, SNHG6, ACKR3, H2BC21, DNAJC17, PARP12, SLC38A2, RTTN, CIRBP, PSMD14,
PSMG3, PDIA5, TARS1, MAOA, MCM7, NHSL3, AIG1, PLAU, PPRC1, PLEKHA4, ARHGDIB, DOLPP1, OLFML2A, FNDC3B, MED29, BDKRB1, RRS1, OASL, CEMIP, OSGEP, ZSWIM8, PRRG2, ETS1, NDUFA3, SLC12A9,
BLOC1S1, RAB38, KHNYN, IPO4, PSME2, CLCN7, SOX15, DNMT1, LITAF, PRRC2A, CSRP2, CALML3, KCTD20, UBAC2, ILF3, JAGN1, PSMD1, GCLM, GARS1, MRPL52, MVP, TMEM138, CCDC92, DNAJA3, IQCC,
MRPL20, BFAR, AURKAIP1, GINS3, LRFN3, ECI1, PROM2, CDC42EP2, HS3ST1, DBI, ZNF395, DMAP1, SNHG1, SDCBP, LMAN1, TSHZ2, MTA2, GFPT1, LOC645332, RBP1, PPP4C, PFKFB4, CD81, GNL1, APOBEC3G
